Experiment: ERG KD HUMAN GSE14801 CREEDSID GENE 827 UP
Species: Homo sapiens
Database: ChEA3 benchmark signatures
Content: genes that go up after a single transcription factor is knocked out, knocked down or overexpressed (GEO study)

Genes (225):
RPL12, RPL17, ODC1, KCNAB1, UAP1, VIM, NDRG4, GNG5, ECI2, RPS18, FBN1, RPL37A, LGALS1, TAGLN, RPL21, PALLD, NFKBIA, PLP2, RPL9, RGS2, TNFRSF12A, RPL30, NFKBIZ, DKK1, CALU,
TPM1, NARS1, TMA7, RPL13AP6, TMEM14B, RTN4, CXCL2, GPRC5A, STOM, TRBC2, ENO1, GARS1, RRAS2, MT-ND3, CXCL8, PTGER4, SOD2, IFITM3, PTGS1, MGARP, GBE1, CXCL6, SLIT2, FN1, RPL26L1,
EEF1A1P9, TUBB6, TNFAIP3, FZD6, RPL23A, CAP1, SLC38A2, MAPK6, TGFBR2, MGST1, RARS1, CEBPB, RPLP0, GADD45A, SELE, CLIC4, RGS5, MT-CO1, CNN2, RPS17, COTL1, MT-ND2, RPS27, DDX21, RPL32,
NME1, VCAM1, RPS13, RPS23, WSB2, RPL3, DSTN, CACYBP, DCAF6, MSMO1, SGK1, COL8A1, SLC40A1, RPS14P3, BOLA3, MTMR2, MAPRE1, RPS26, EEF1A1, ITGB8, LIPG, KRT10, PLSCR4, FLNA, COX7A2,
TIMP1, PLA2G4A, RPS29, RPS24, YBX1, PABPC3, ZDHHC2, TNFRSF1A, RPS5, EEF1B2, DBI, LYPD1, ACTG1, RPL24, EMP3, RPL8, COPS8, CSF2RB, GNG12, RPS12, RPL19, C1QBP, IARS1, PFN1, TFRC,
RPS2, RGS4, NACA, UBC, RPS25, RPS7, DIRAS3, FTH1P5, MEST, CEBPD, RPS15, RPS4X, RPLP0P6, MRPL3, ERRFI1, RPS3, MYL9, POMP, TNFSF4, SLC7A11, MRPL33, MT-ATP6, IL6ST, SNHG16, RAC2,
RPS19, ZNG1A, PROCR, NOP58, RPS3A, TNFRSF10D, YIPF5, LIMA1, LDHA, ID1, EIF6, ACTN1, VPS25, MYH9, RPS21, SLC25A6, ANXA2, RPL13A, TMSB4X, MT-ND4, RND3, ICAM1, FTH1, NRCAM, SULT1E1,
BASP1, RAN, SPHK1, MT-CO2, PPIA, RPL4, HERC2P9, TMSB10, PGAM1, GNG10, PAPSS2, TNFAIP6, PTX3, CSRP1, RPSA, ARPC2, ITGAV, IRF2BPL, GLIPR1, RPL29, RPL34, ALCAM, TPM2, RPS16, MYADM,
AXL, RPS20, CFL1, RPL39, CCL2, IFITM2, EDIL3, TPM4, ADAM9, CXCL3, RPL27, RPL41, AP2S1, CLU, IL6, RPLP1, CCL20, RPL6, CXCL1, TOMM6, TFPI2, SULT1B1, ITGA5, PTGS2, GAPDH
